# AE-52-NW93_0.1uM

Organism: Homo sapiens
Source: Harmonizome dataset NIBR DRUG-seq U2OS MoA Box Gene Expression Profiles
Set type: drug perturbation
Association: gene-drug perturbation associations by differential expression of gene following drug perturbation
Measurement: gene expression by RNA-seq

Dose=0.1uM, Lly-507, SMYD2 / KMT3C;SMYD2 gene inhibitor targeting SMYD2 (Novartis, 91623361)

Increased expression (3):
RPL23 PPDPF SNRPD2

Link: https://pubchem.ncbi.nlm.nih.gov/compound/91623361
